Organism: Homo sapiens
Source: CM4AI KOLF21J CRISPRi Gene Perturbation Atlas, Harmonizome

Up-regulated genes (268):
SLC6A14, CHRM4, LCP1, ACOX2, SCN7A, TOX4, TUBA8, RNF224, GNG8, AMN, ZCCHC9, ECM1, CCDC154, GDPD5, FBXO43, NKD2, DNAJC28, GIT2, EOGT, RASGRF1, MFSD6L, TBCE, MEPE, DPP4, USP3,
IQCJ, KCNJ2, CHRM1, EIF2S3B, SUN1, CIMAP1D, TP53TG5, HLA-DOB, PKHD1L1, FOXJ1, PSPN, CCDC83, CPNE9, IRX5, BATF3, NCSTN, WDR64, YIPF5, CSMD3, MXI1, SCARF1, OR6B1, ATP13A4, MUC20, CDHR5,
MRO, IL9R, NFKBIA, APOBEC3G, CLTCL1, MYOT, ZC3H12A, DHX35, UPB1, SCIN, SLC2A9, SCIMP, CCR9, CCR10, LY6L, LBP, ACBD4, MUSTN1, OR52E4, OR5V1, GIPR, FOXB1, LYST, EBF2, RASA4B,
PTPN9, PRDM16, SCML4, ITGA10, WAS, SETD1B, ARHGEF33, DNAJC22, EFCAB9, KPNA7, GXYLT2, SPATS1, TEX53, MAPK15, SLC25A41, BRD3, TFEC, AMY2B, RPL3, SEC14L3, DIS3L2, NT5DC4, YBX2, STING1, VWC2,
NPAP1, MED1, IL17B, TTLL4, PPP1R35, ZBED6, OR51M1, ATP10A, HTR2C, PLN, VENTX, GJA5, SLC35G5, KIF19, RFX6, PTPN2, BLCAP, RBM24, ABHD10, CD53, CXorf58, CEACAM8, TRIM10, MTNR1B, MROH1,
ITGAM, ALOX15, FMNL1, MPPED1, DIRAS3, NPFF, LIX1, PCDH8, ETV2, DDX5, DCDC2, SPATA25, NSUN6, OR5H14, SULT1C4, RBBP8NL, TMEM80, ARHGAP15, H1-3, PRR16, FOLR1, TRABD, GREP1, SLC17A8, C5orf58,
PAX4, DAND5, GRAMD1A, SLC22A7, CFAP184, SH3TC2, MYO16, CHRNB2, FGFBP1, SERPINI2, EEF1AKMT4, S1PR1, CDC20B, POU3F2, SMIM24, SPAG8, ROBO4, TMEM272, GRM2, MS4A15, GH2, PLCZ1, C6orf15, SLC14A2, SFTPB,
MR1, PAX7, NME5, LRTM2, CCL5, CDK7, ATP1A4, SLIRP, OAF, STX11, PTGIR, TREML1, POTEF, GRM5, CAB39, ABTB1, DYNC1I1, TOPAZ1, CILP2, NUDT17, CTSF, KIF6, LGALS14, DPEP1, CDCP2,
CYP26A1, INSC, KCNA2, PTH, MST1, SGCG, MUC5AC, GPR75-ASB3, RGS6, IKZF1, NOC4L, CCDC17, BOLL, ITPRID1, SLC26A7, NDN, HIF1AN, TTBK1, DRC5, GOLGA6C, PSD4, CAPN9, SLITRK6, LRRC43, UPK3A,
FRMPD1, PF4V1, KIF3A, MTA1, H2BC26, TBX6, C10orf90, TIGD3, HDDC2, HBA2, GPHA2, NPY2R, EBF3, TUBA1B, OTOF, KCNC2, CNTN2, H2AC1, ADPRH, ASIC3, MUCL3, CH25H, ADAT3, MUC1, ANKRD2,
PSMA8, BTN1A1, VN1R1, CENPW, LY6G6D, RSAD2, SLFN13, OSTN, SUSD4, IL15RA, ANGPTL6, SGK3, CPT1B, AP1S3, BTBD16, OR2A14, MYZAP, OR52A5

Silenced gene: KNDC1
